# Markers Present In L5b Tph2 Glutamatergic Neurons PMID26727548

Organism: Mus musculus
Source: Enrichr library HDSigDB Mouse 2021
Set type: gene signatures collected for Huntington's disease research
Resource: https://www.hdinhd.org/

Genes (13):
- Coro6 (coronin 6)
- Crym (crystallin, mu)
- Ddit4l (DNA-damage-inducible transcript 4-like)
- Depdc7 (DEP domain containing 7)
- Kcns3 (potassium voltage-gated channel, delayed-rectifier, subfamily S, member 3)
- Kctd8 (potassium channel tetramerisation domain containing 8)
- Lratd2 (LRAT domain containing 2)
- Mc4r (melanocortin 4 receptor)
- Ptgfr (prostaglandin F receptor)
- Qrfpr (pyroglutamylated RFamide peptide receptor)
- Samd3 (sterile alpha motif domain containing 3)
- Sema3c (sema domain, immunoglobulin domain (Ig), short basic domain, secreted, (semaphorin) 3C)
- Stac (src homology three (SH3) and cysteine rich domain)

Study: PMID:26727548
